Set: Omeprazole (sodium)_MIA PaCa-2
Species: Homo sapiens
Database: Harmonizome dataset Tahoe Therapeutics Tahoe 100M Perturbation Atlas
Description: Omeprazole (sodium) perturbation in MIA PaCa-2 cell line (Tahoe Therapeutics)
Set type: drug perturbation
Association: gene-drug perturbation associations by differential expression of gene following drug perturbation
Measurement: gene expression by RNA-seq

Increased expression (100):
DST, POTEF, CAPRIN2, PIAS2, GBE1, PCDH1, BNIP3L, SLK, PRELID2, CCNL1, ZNF292, TIMP2, MLLT10, MEF2A, ITPR3, HELZ, PTPRJ, MSN, FHIP1A, VEGFA, FNIP1, RPL3, KCNMA1, MBNL2, SDK1,
HSPG2, DDX41, ESYT2, DOCK11, FMNL2, CSMD3, YWHAG, SERPINA3, MGAT5, PPP1R15A, RAD51B, ARRDC3, HDGF, RPS2, RNF145, EGFR, PDK3, ZNF148, GNGT1, GOLGA4, ANKRD36, PLOD1, ZMIZ2, SETD5, RAD23B,
ADAM9, EEF2, PRPF8, ADAM17, DDIT4, IMMP2L, SBF2, ATN1, RSRC2, HNRNPDL, LYST, APLP2, HILPDA, CDK19, SHANK2, IL1RAPL1, CD109, HSP90AA1, SLCO4A1, PKM, TPRG1, NCOR2, TANC2, DNAJC5, RPS12,
ZDHHC14, PHC3, TNS3, AHDC1, TRERF1, CNOT1, TSC22D1, HNRNPU, YEATS2, LENG8, FBXL5, FOXN3, AKAP13, TGM2, ANKRD36B, PFN1, AGRN, NUP58, WNK1, CAMK1D, RNPS1, WDR43, ENO2, LGALS3, PPP1R12B

Decreased expression (100):
- VIM (vimentin)
- GAPDH (glyceraldehyde-3-phosphate dehydrogenase)
- HSPA5 (heat shock protein family A (Hsp70) member 5)
- TXNRD1 (thioredoxin reductase 1)
- TM4SF1 (transmembrane 4 L six family member 1)
- HSP90B1 (heat shock protein 90 beta family member 1)
- SMURF2 (SMAD specific E3 ubiquitin protein ligase 2)
- ERRFI1 (ERBB receptor feedback inhibitor 1)
- TMSB10 (thymosin beta 10)
- AHNAK (AHNAK nucleoprotein)
- CD44 (CD44 molecule (IN blood group))
- LOC112694756 (uncharaterized LOC112694756)
- CANX (calnexin)
- SCD (stearoyl-CoA desaturase)
- TMSB4X (thymosin beta 4 X-linked)
- PSD3 (pleckstrin and Sec7 domain containing 3)
- TPT1 (tumor protein, translationally-controlled 1)
- MT2A (metallothionein 2A)
- RAI1 (retinoic acid induced 1)
- SEMA3A (semaphorin 3A)
- SRGAP1 (SLIT-ROBO Rho GTPase activating protein 1)
- WARS1 (tryptophanyl-tRNA synthetase 1)
- ASAP1 (ArfGAP with SH3 domain, ankyrin repeat and PH domain 1)
- PHLDB2 (pleckstrin homology like domain family B member 2)
- SLC4A7 (solute carrier family 4 member 7)
- ARHGAP5 (Rho GTPase activating protein 5)
- GCLM (glutamate-cysteine ligase modifier subunit)
- HDLBP (high density lipoprotein binding protein)
- STAT1 (signal transducer and activator of transcription 1)
- TP63 (tumor protein p63)
- ZMYND8 (zinc finger MYND-type containing 8)
- SLC38A2 (solute carrier family 38 member 2)
- APP (amyloid beta precursor protein)
- HLA-B (major histocompatibility complex, class I, B)
- RGS4 (regulator of G protein signaling 4)
- ITGB1 (integrin subunit beta 1)
- ZBTB38 (zinc finger and BTB domain containing 38)
- RPS24 (ribosomal protein S24)
- KPNB1 (karyopherin subunit beta 1)
- ASAP2 (ArfGAP with SH3 domain, ankyrin repeat and PH domain 2)
- RPL35A (ribosomal protein L35a)
- WWTR1 (WW domain containing transcription regulator 1)
- IGF2BP3 (insulin like growth factor 2 mRNA binding protein 3)
- ZNF217 (zinc finger protein 217)
- ACTG1 (actin gamma 1)
- TFPI (tissue factor pathway inhibitor)
- LDHA (lactate dehydrogenase A)
- RUNX1 (RUNX family transcription factor 1)
- AFF4 (ALF transcription elongation factor 4)
- VDAC1 (voltage dependent anion channel 1)
- CXCL8 (C-X-C motif chemokine ligand 8)
- PARP14 (poly(ADP-ribose) polymerase family member 14)
- JMJD1C (jumonji domain containing 1C)
- IGF2BP2 (insulin like growth factor 2 mRNA binding protein 2)
- SRGN (serglycin)
- RIGI (RNA sensor RIG-I)
- IFIH1 (interferon induced with helicase C domain 1)
- PTPN12 (protein tyrosine phosphatase non-receptor type 12)
- RPLP1 (ribosomal protein lateral stalk subunit P1)
- USP34 (ubiquitin specific peptidase 34)
- PRRC2B (proline rich coiled-coil 2B)
- EIF4A1 (eukaryotic translation initiation factor 4A1)
- ARF1 (ARF GTPase 1)
- ANXA2 (annexin A2)
- SP100 (SP100 nuclear body protein)
- LMAN1 (lectin, mannose binding 1)
- MACF1 (microtubule actin crosslinking factor 1)
- CMIP (c-Maf inducing protein)
- NPAS2 (neuronal PAS domain protein 2)
- RABGEF1 (RAB guanine nucleotide exchange factor 1)
- SERPINB9 (serpin family B member 9)
- EHBP1 (EH domain binding protein 1)
- DLG1 (discs large MAGUK scaffold protein 1)
- NFE2L2 (NFE2 like bZIP transcription factor 2)
- EREG (epiregulin)
- RPL36A (ribosomal protein L36a)
- ZEB1 (zinc finger E-box binding homeobox 1)
- RPS19 (ribosomal protein S19)
- SDCCAG8 (SHH signaling and ciliogenesis regulator SDCCAG8)
- ENO1 (enolase 1)
- RPL19 (ribosomal protein L19)
- SLC25A36 (solute carrier family 25 member 36)
- HNRNPA2B1 (heterogeneous nuclear ribonucleoprotein A2/B1)
- RPS8 (ribosomal protein S8)
- DYNC1H1 (dynein cytoplasmic 1 heavy chain 1)
- EIF4G3 (eukaryotic translation initiation factor 4 gamma 3)
- GNB1 (G protein subunit beta 1)
- YBX3 (Y-box binding protein 3)
- BRAF (B-Raf proto-oncogene, serine/threonine kinase)
- WSB1 (WD repeat and SOCS box containing 1)
- FBXO11 (F-box protein 11)
- TMEM41B (transmembrane protein 41B)
- IARS1 (isoleucyl-tRNA synthetase 1)
- SLC38A1 (solute carrier family 38 member 1)
- JUN (Jun proto-oncogene, AP-1 transcription factor subunit)
- TRIP12 (thyroid hormone receptor interactor 12)
- MYL12A (myosin light chain 12A)
- UAP1 (UDP-N-acetylglucosamine pyrophosphorylase 1)
- CDK13 (cyclin dependent kinase 13)
- KLF6 (KLF transcription factor 6)
